Organism: Homo sapiens
Source: Enrichr library LINCS L1000 CRISPR KO Consensus Sigs
Set type: genes differentially expressed after knockdown, knockout, mutation or overexpression of the named gene
Resource: https://maayanlab.cloud/sigcom-lincs/#/Download

Up-regulated or higher (241):
MT1M, IER5, EPHX1, HABP2, FGB, DPP4, GSTM3, FTH1, ARHGEF2, S100A8, AK4, WTAP, NPC2, ANXA4, TGFB1, APOD, SPON2, ADO, CSF1, EFHD2, CLGN, EFHD1, EHD2, FCGR2B, C3,
SMURF2, LRIG1, LTF, ZNF395, RNF167, WASL, FGG, S100A9, GPR137B, PPP1R3C, PRKAR2B, DBI, CSRP1, PLAAT4, CCDC88A, VAMP8, GLRX2, ALOX5, DKK1, NAV3, RGS2, RALA, STX8, PLAAT3, AKR1C2,
POP7, KRT15, PMP22, CHI3L1, MT1F, RGS20, VAV3, ZFP36L1, RAMP1, TRIM8, SSBP2, PCOLCE2, AKR1C1, AKR1B1, TM4SF4, EPX, APOC2, MLPH, MS4A3, FN1, NKX3-1, GGT1, TFPI, SDCBP, SCGB2A2,
MINK1, QSOX1, CLCN4, CPSF4, ARMCX6, RAP2B, SLC38A6, CD59, CTSK, VTCN1, DDIT3, ADIRF, RNASE1, NPRL2, GPNMB, ACSL3, PLD3, MPC2, APOBEC3G, SLC2A6, BAD, CST6, AZGP1, GPX3, MAOA,
GSDME, SCPEP1, TPSAB1, SIKE1, PLOD2, MAN1C1, HSD17B2, SCRG1, PSTPIP2, ACSL4, IGFBP1, COCH, ARHGAP22, CEBPB, MXRA7, FGA, HDAC9, RRAS, OAT, PLK2, GOLT1B, CHAC1, PEG10, UCHL1, EMP3,
SFN, HTRA1, MT1G, SAT1, MT1X, CP, HAUS3, TF, S100A11, F3, BBX, GLUD1, GNLY, ZNHIT1, PLPPR1, CCL20, TFPI2, ANXA1, SUPV3L1, CNN3, PXDC1, KRT5, JAG1, C2, GLA,
BIK, KRT19, TPST2, IPO13, SMYD3, ARHGAP29, CHI3L2, TGFBI, IL1R1, CYP1B1, DEFB1, NUPR1, NAMPT, HNMT, KRT23, CRISP3, ITGB4, TIMM22, PDGFA, HP, TOB1, NT5E, KRAS, GNA11, CLC,
COL4A5, DEFA4, S100A2, GFAP, LGALS3, MZB1, VEGFC, MICAL2, ELOVL5, TPSB2, MT1HL1, AMIGO2, GPRC5B, PFN2, EML3, NR0B1, CYB5R1, CLEC2B, KAT2B, HSPA2, RGL1, DIMT1, STC2, CD9, STK26,
SERPINB2, PTK2B, MBP, CLEC3B, MT1E, DUSP5, CFB, STEAP1, LCN2, PDGFC, PTX3, IFT25, PRG2, SMAD7, TNFSF10, TM4SF1, G0S2, SOX9, ADAM9, JCHAIN, IGLL1, ENC1, MT1H, CTSD, GNG11,
CAPG, KRT14, CTBS, TAX1BP3, CROT, UROD, SGCE, TDO2, ARL4C, SLC38A1, GPRC5A, GADD45A, SH3BGRL, SLC25A16, CX3CR1, SNAI2

Down-regulated or lower (246):
ACAA2, ACKR3, ADA2, ADAMTS1, ADAT1, ADCY3, AGTPBP1, AHI1, AIDA, AKAP8, ALDOC, ANOS1, ANXA3, ANXA6, AOPEP, APOLD1, ASAP1, ASF1B, ASH2L, ASPM, ATP5F1B, ATP8A1, AURKB, BAX, BCLAF1,
BIRC5, BRD7, BTBD3, BUB1, C7, CACNA2D2, CALCA, CARMIL1, CCN1, CCN2, CCNA2, CD200, CD55, CD93, CDH1, CDK5R1, CEACAM5, CENPF, CHEK2, CHGB, COL10A1, CPE, CPT1A, CSGALNACT1, CXADR,
CXCL12, DAG1, DCPH1, DCTN4, DLAT, DLST, DONSON, ECH1, ECPAS, EDNRB, EEF1A2, EGR3, EIF4EBP1, EIF4G1, ELAVL1, ENPP2, ERAP2, ETS2, EXOC5, FAIM, FAR2, FBXO21, FERMT1, FGFR1, FHL1,
FKBP5, FKTN, FOXE1, FUS, GAB2, GALNT12, GCH1, GNAL, GPA33, GPC3, GRIA2, HBB, HEPH, HEY1, HLA-DPA1, HLA-DPB1, HLA-F, HNRNPA1, HNRNPA2B1, HNRNPM, HOXB7, HOXC6, HSDL2, HSP90B1, HSPB1,
HTATIP2, HYOU1, ICMT, IFRD2, IL27RA, ILK, IMPA2, INPP5F, INSR, IVNS1ABP, KIF20A, KLF6, KLF7, KMT2A, L1CAM, L1TD1, LAMP3, LIG1, LMNB1, LRP4, LYZ, MAB21L2, MAL, MAP3K5, MAP7,
MCF2L, MCM10, MDFIC, MKI67, MMP12, MST1, MSX1, MTUS1, MYBL2, MYL6B, NAAA, NCAPD2, NCAPG2, NEBL, NEDD9, NEFM, NELL2, NFE2L3, NID1, NINL, NLGN4X, NME4, NPM1, NR2F2, NR4A1,
NR4A2, NUCKS1, OIP5, OLFM1, PAFAH1B3, PAK1, PALLD, PAN2, PBK, PCBP1, PCSK1, PCSK1N, PDE4B, PDK4, PDZD2, PER1, PGAP1, PGD, PLAC8, PLCB1, PLCB4, PLEKHA1, PLN, POU4F1, PRC1,
PRDX2, PRKACA, PRMT1, PROM1, PRPH, PRSS16, PRUNE2, PSIP1, PSMC3, PTBP3, PTCH1, PTPRN2, PXDN, RAD23A, RAD23B, RET, RETREG1, RMND1, RNASEH2A, ROR2, RPH3AL, RPS4Y1, RPS6KA1, SCAMP1, SCD5,
SCG2, SCNN1A, SELL, SEMA4D, SET, SFRP1, SLC16A5, SLC22A4, SLC35A5, SMC2, SNAP25, SORL1, SPAG5, SPARC, SRP72, SRSF1, STK10, STON1, SYK, SYT1, TARBP1, TFDP1, TFF1, TFF3, TIA1,
TIMM17B, TKT, TLE4, TMED9, TMEM176B, TMEM204, TNNC1, TOP2A, TRH, TRIM14, TRIP13, TSPAN8, TUBB2B, TYMS, U2AF1, UBXN7, UNC13B, USP11, XPO7, ZDHHC11, ZYX

Gene set: EHBP1L1
